Gene list: TEAD2
Organism: Homo sapiens
Source: Harmonizome dataset CM4AI KOLF21J CRISPRi Gene Perturbation Atlas
Set type: gene perturbation
Association: gene-gene perturbation associations by differential expression of gene A following perturbation of gene B
Measurement: gene expression by RNA-seq
TEA domain family member 2.  (NCBI Entrez Gene Database, 8463)

Increased expression (243):
LIPC, PCDHB1, PRODH2, GLYAT, SKOR2, UCP1, PAX4, APOA2, ASB17, GPR22, TNIP3, CELA3B, TEX13B, P2RY6, SIX1, ASB15, SLC6A2, FAM167A, SCGN, SLC26A1, IZUMO3, OR52A5, CX3CL1, SLC39A5, GNAT3,
MS4A15, PRSS22, DHRS9, GPT, LOXL4, NLRP13, ASCL2, MMP13, SPNS3, CYP3A43, LYZL1, BTBD16, RNASE6, SHE, LONRF3, SPINK13, CAPS, SLC39A12, TMC3, SPACA4, PRR29, EVPL, RNASE9, TMEM156, RILP,
H4C14, STING1, SELE, GBP1, ROPN1B, ST6GALNAC1, CD300LF, GPR35, GPR33, VN1R2, SPMIP10, PNMA8B, VSIR, MYMK, POU2AF2, TEX13C, GARIN6, DUSP29, TEKTIP1, CIROP, SPATA46, DIPK2B, GMCL2, SPEM1, ELOVL3,
SPRR2F, TBX3, CYP3A4, CATSPER3, OR2J1, IRF5, ARL5C, DMP1, GGT5, DTHD1, OAS1, C1QL2, CCR3, SMLR1, SLC2A2, TMPRSS7, MIOX, GC, ZNF705B, CSAG1, IL16, IL1RN, SBSN, RAB41, RNF148,
CPA3, B4GALNT2, OR56A3, NTN5, DLX5, LY9, PRH2, NT5C1B, NEUROG1, FNDC1, GAL3ST2, TMEM31, LHX9, TFAP2E, CTRB1, GDPD3, ITGB7, TEX12, PAGE4, FAM177B, PSKH2, ALDH3B2, TPSB2, PCDHGA2, WFDC9,
ALOXE3, ISLR, THBD, FBXO40, AQP9, C11orf97, TAF7L, RGS4, LYPD5, CPN2, STMND1, CARD9, DCSTAMP, CCNA1, CXorf58, GLT6D1, LRRC74A, SRD5A2, GALNTL5, PHACTR3, TRPM8, TRPM5, NLRP14, OR2M3, LHPP,
SLC24A3, CD84, NYX, OR3A1, HSF4, GABRD, HMGB4, RBBP8NL, CLEC1A, EFCAB12, AGR2, POU4F1, CSF3R, KCNA2, GSC2, HOOK2, ABCA9, SLC30A8, STEAP1B, MAPK8IP3, CHST3, KLHL10, PI15, RFX2, PRDM15,
ZNF638, SGMS1, DFFA, PIGQ, CFAP100, ZNF441, CREM, TOX2, GARRE1, BBLN, BEND6, MGAT4D, SLC6A1, TMEM242, MMP21, C10orf105, PEX13, CCAR2, COL4A3, NGB, GPAM, SLCO5A1, PAFAH1B3, COPG1, IKBKG,
PPP2R2C, WAS, RAG2, MKNK1, PREX2, NELL1, TCF15, CTNNAL1, CCDC12, LDOC1, DPPA5, LRP1B, HTR2C, PTPRR, LTA4H, LYPLA2, STIM1, GPR19, CSTF2T, LAMA3, CHMP4A, METTL15, CYP27B1, PPP1R16A, ANKRD12,
ERICH2, SELENOH, RASL11A, HCRT, SPAAR, CDK20, SAMD4A, AMZ2, CACNG4, DAP3, SYN2, PRDM4, ENDOD1, TMEM60, BRD7, AACS, PCDHGA8, BCAS3

Decreased expression (132):
- ITIH2 (inter-alpha-trypsin inhibitor heavy chain 2)
- PABPC1L2A (poly(A) binding protein cytoplasmic 1 like 2A)
- CD80 (CD80 molecule)
- C19orf84 (chromosome 19 open reading frame 84)
- C5AR2 (complement C5a receptor 2)
- ABHD1 (abhydrolase domain containing 1)
- C4orf50 (chromosome 4 open reading frame 50)
- LY6G5C (lymphocyte antigen 6 family member G5C)
- TMPRSS4 (transmembrane serine protease 4)
- LPAR5 (lysophosphatidic acid receptor 5)
- LPIN1 (lipin 1)
- TACSTD2 (tumor associated calcium signal transducer 2)
- NEU4 (neuraminidase 4)
- PLB1 (phospholipase B1)
- B3GNT4 (UDP-GlcNAc:betaGal beta-1,3-N-acetylglucosaminyltransferase 4)
- S100A1 (S100 calcium binding protein A1)
- LONRF2 (LON peptidase N-terminal domain and ring finger 2)
- PFN1 (profilin 1)
- PADI3 (peptidyl arginine deiminase 3)
- AMDHD1 (amidohydrolase domain containing 1)
- BDKRB2 (bradykinin receptor B2)
- C10orf90 (chromosome 10 open reading frame 90)
- PTPN7 (protein tyrosine phosphatase non-receptor type 7)
- SLC22A25 (solute carrier family 22 member 25)
- CAMK2B (calcium/calmodulin dependent protein kinase II beta)
- FMO1 (flavin containing dimethylaniline monoxygenase 1)
- LRRTM1 (leucine rich repeat transmembrane neuronal 1)
- AMBP (alpha-1-microglobulin/bikunin precursor)
- AJM1 (apical junction component 1 homolog)
- C17orf113 (chromosome 17 open reading frame 113)
- TSPAN16 (tetraspanin 16)
- BTN3A3 (butyrophilin subfamily 3 member A3)
- SPMIP3 (sperm microtubule inner protein 3)
- MAP1A (microtubule associated protein 1A)
- CCDC78 (coiled-coil domain containing 78)
- BHLHA15 (basic helix-loop-helix family member a15)
- LINC02762 (long independently transcribed non-coding RNA 2762)
- DCAF4L1 (DDB1 and CUL4 associated factor 4 like 1)
- SEPTIN6 (septin 6)
- YIPF7 (Yip1 domain family member 7)
- BMPR1B (bone morphogenetic protein receptor type 1B)
- C8orf89 (chromosome 8 open reading frame 89)
- PPP1R14C (protein phosphatase 1 regulatory inhibitor subunit 14C)
- OLAH (oleoyl-ACP hydrolase)
- PCDH12 (protocadherin 12)
- SPDYE3 (speedy/RINGO cell cycle regulator family member E3)
- FOXP2 (forkhead box P2)
- ZNF875 (zinc finger protein 875)
- SLC35F3 (solute carrier family 35 member F3)
- SCAF11 (SR-related CTD associated factor 11)
- DTX1 (deltex E3 ubiquitin ligase 1)
- ACCS (1-aminocyclopropane-1-carboxylate synthase homolog (inactive))
- ATP13A2 (ATPase cation transporting 13A2)
- FBLN5 (fibulin 5)
- PILRA (paired immunoglobin like type 2 receptor alpha)
- GLIPR1L1 (GLIPR1 like 1)
- PIH1D1 (PIH1 domain containing 1)
- CDK4 (cyclin dependent kinase 4)
- MEIOB (meiosis specific with OB-fold)
- SEPTIN11 (septin 11)
- CASP3 (caspase 3)
- TSHR (thyroid stimulating hormone receptor)
- OTX1 (orthodenticle homeobox 1)
- ALAS1 (5'-aminolevulinate synthase 1)
- YWHAZ (tyrosine 3-monooxygenase/tryptophan 5-monooxygenase activation protein zeta)
- EXT1 (exostosin glycosyltransferase 1)
- CLN5 (CLN5 lysosomal BMP synthase)
- ACP1 (acid phosphatase 1)
- TEX15 (testis expressed 15, meiosis and synapsis associated)
- PGRMC1 (progesterone receptor membrane component 1)
- PNN (pinin, desmosome associated protein)
- CEP250 (centrosomal protein 250)
- EIF4G1 (eukaryotic translation initiation factor 4 gamma 1)
- OSTC (oligosaccharyltransferase complex non-catalytic subunit)
- TMEM165 (transmembrane protein 165)
- GINS1 (GINS complex subunit 1)
- TNFSF9 (TNF superfamily member 9)
- SCIMP (SLP adaptor and CSK interacting membrane protein)
- MICB (MHC class I polypeptide-related sequence B)
- TEAD2 (TEA domain transcription factor 2)
- LRRC38 (leucine rich repeat containing 38)
- CYP2A13 (cytochrome P450 family 2 subfamily A member 13)
- SGK2 (serum/glucocorticoid regulated kinase 2)
- SYCP3 (synaptonemal complex protein 3)
- SLIT2 (slit guidance ligand 2)
- LGI4 (leucine rich repeat LGI family member 4)
- CATSPER4 (cation channel sperm associated 4)
- SLCO1B1 (solute carrier organic anion transporter family member 1B1)
- CARHSP1 (calcium regulated heat stable protein 1)
- OCIAD2 (OCIA domain containing 2)
- GMEB2 (glucocorticoid modulatory element binding protein 2)
- MKKS (MKKS centrosomal shuttling protein)
- ZMPSTE24 (zinc metallopeptidase STE24)
- RPS7 (ribosomal protein S7)
- CSP2 (CS pseudogene 2)
- SH3BGRL (SH3 domain binding glutamate rich protein like)
- PTPN18 (protein tyrosine phosphatase non-receptor type 18)
- CRLS1 (cardiolipin synthase 1)
- PRR5 (proline rich 5)
- DLST (dihydrolipoamide S-succinyltransferase)
- NCLN (nicalin)
- MTSS1 (MTSS I-BAR domain containing 1)
- ZMAT2 (zinc finger matrin-type 2)
- CYC1 (cytochrome c1)
- FBN1 (fibrillin 1)
- HNRNPK (heterogeneous nuclear ribonucleoprotein K)
- DRC4 (dynein regulatory complex subunit 4)
- PTPN13 (protein tyrosine phosphatase non-receptor type 13)
- SRSF2 (serine and arginine rich splicing factor 2)
- ZNF706 (zinc finger protein 706)
- SLC25A33 (solute carrier family 25 member 33)
- BCL2L2 (BCL2 like 2)
- UBTD2 (ubiquitin domain containing 2)
- SNTG1 (syntrophin gamma 1)
- CALD1 (caldesmon 1)
- FDFT1 (farnesyl-diphosphate farnesyltransferase 1)
- DDX27 (DEAD-box helicase 27)
- EDIL3 (EGF like and discoidin domains 3)
- CFL1 (cofilin 1)
- ILF2 (interleukin enhancer binding factor 2)
- ARL6IP6 (ARF like GTPase 6 interacting protein 6)
- TRMT2A (tRNA methyltransferase 2A)
- AGK (acylglycerol kinase)
- CORO2A (coronin 2A)
- ERH (ERH mRNA splicing and mitosis factor)
- CETN2 (centrin 2)
- ATXN7L3 (ataxin 7 like 3)
- CAPN15 (calpain 15)
- EML1 (EMAP like 1)
- TMEM59L (transmembrane protein 59 like)
- MRPS24 (mitochondrial ribosomal protein S24)
- TP53RK (TP53 regulating kinase)
